AC-7954
Homo sapiens, Enrichr library Proteomics Drug Atlas 2023

Set type: proteins whose abundance changes after treatment with a compound
Resource: https://www.nature.com/articles/s41587-022-01539-0

Up-regulated or higher (145):
ABCF1 ACD ADAP2 ADAT2 ADGRF1 AKNA ALG12 ALG8 ARHGEF6 ASB3 AUNIP BAD BMP1 CALU CAPRIN2 CC2D2A CCDC138 CCDC150 CCDC57 CCDC73 CCND3 CD63 CEP152 CEP76 CFAP58
CLGN CRIP2 CTNND2 DAPK1 DISP2 DMWD DNAH6 DOCK10 DPYSL2 DTD2 DUSP23 EID2 EPDR1 EPOP FAM185A FAM219B FARP1 FDFT1 FDXACB1 FMNL1 FRMD6 GEMIN7 GJC1 GNAZ GPBP1L1
GSE1 HLA-E IL27RA JAK2 KANK3 KCNAB2 KCTD12 KCTD2 KCTD20 KDELR2 KDF1 LAMA2 LINGO1 LIX1L MED28 MGAT5 MLLT6 MPV17L2 MSL3 MSX2 MT1F MTERF2 MTMR4 MYBPC1 MYH15
MYZAP NEB NUDT18 OGFRL1 PAG1 PALM3 PIGA PLA2G6 PLEKHG2 PLEKHH1 PMFBP1 POLE4 POLK PRIMPOL PRXL2C PXK RALGAPA2 RCHY1 RGPD2 RNF13 RPL36A RPS27A RTN4RL2 RUSC2 SDC1
SEC22A SEPSECS SET SFT2D3 SIAH1 SLC12A4 SLC12A5 SLC35A4 SLC37A4 SLC45A1 SNTB1 SNX10 SPPL3 SQSTM1 SRF STARD9 SUMO2 SUPT4H1 TBCK TESK1 THAP11 TM7SF3 TMEM14C TMEM185B TNFAIP1
TOX2 TRIM44 TRIM62 TTC7A TULP4 TXN2 TXNDC16 TYK2 UBL3 UTP14C VSIR WDR19 WHR1 ZBTB43 ZDHHC3 ZGRF1 ZNF273 ZNF280B ZNF700 ZNRF2

Down-regulated or lower (146):
- TPM1 (tropomyosin 1)
- GPRC5B (G protein-coupled receptor class C group 5 member B)
- GFOD2 (Gfo/Idh/MocA-like oxidoreductase domain containing 2)
- RABEP1 (rabaptin, RAB GTPase binding effector protein 1)
- MEST (mesoderm specific transcript)
- YPEL5 (yippee like 5)
- F2R (coagulation factor II thrombin receptor)
- CMTM4 (CKLF like MARVEL transmembrane domain containing 4)
- THAP9 (THAP domain containing 9)
- ABHD11 (abhydrolase domain containing 11)
- LYPD3 (LY6/PLAUR domain containing 3)
- SLC25A20 (solute carrier family 25 member 20)
- PCBP2 (poly(rC) binding protein 2)
- ITGB1 (integrin subunit beta 1)
- UBQLN1 (ubiquilin 1)
- RNPEPL1 (arginyl aminopeptidase like 1)
- ELMOD2 (ELMO domain containing 2)
- ZNF525 (zinc finger protein 525)
- TTC17 (tetratricopeptide repeat domain 17)
- MTPAP (mitochondrial poly(A) polymerase)
- NOCT (nocturnin)
- SLC3A2 (solute carrier family 3 member 2)
- FASTKD1 (FASTK mitochondrial RNA regulator 1)
- SERINC1 (serine incorporator 1)
- ZNF205 (zinc finger protein 205)
- BBS10 (Bardet-Biedl syndrome 10)
- LAMA5 (laminin subunit alpha 5)
- FKRP (fukutin related protein)
- CENPK (centromere protein K)
- CUBN (cubilin)
- CEP63 (centrosomal protein 63)
- TANGO2 (transport and golgi organization 2 homolog)
- ZNF692 (zinc finger protein 692)
- OASL (2'-5'-oligoadenylate synthetase like)
- ZNF92 (zinc finger protein 92)
- ELF4 (E74 like ETS transcription factor 4)
- SLC6A6 (solute carrier family 6 member 6)
- SNED1 (sushi, nidogen and EGF like domains 1)
- SOX12 (SRY-box transcription factor 12)
- BLOC1S4 (biogenesis of lysosomal organelles complex 1 subunit 4)
- HSPA12B (heat shock protein family A (Hsp70) member 12B)
- TNNC2 (troponin C2, fast skeletal type)
- PHF1 (PHD finger protein 1)
- PRSS12 (serine protease 12)
- NAP1L1 (nucleosome assembly protein 1 like 1)
- SYVN1 (synoviolin 1)
- TMEM39B (transmembrane protein 39B)
- BSDC1 (BSD domain containing 1)
- PSMG4 (proteasome assembly chaperone 4)
- RNF115 (ring finger protein 115)
- VPS26B (VPS26 retromer complex component B)
- ETV5 (ETS variant transcription factor 5)
- TRPM7 (transient receptor potential cation channel subfamily M member 7)
- HIVEP2 (HIVEP zinc finger 2)
- GPN3 (GPN-loop GTPase 3)
- GALNT5 (polypeptide N-acetylgalactosaminyltransferase 5)
- TTLL4 (tubulin tyrosine ligase like 4)
- CPLANE1 (ciliogenesis and planar polarity effector complex subunit 1)
- GID8 (GID complex subunit 8 homolog)
- YAE1 (YAE1 maturation factor of ABCE1)
- NAT9 (N-acetyltransferase 9)
- ABCB4 (ATP binding cassette subfamily B member 4)
- TRAPPC10 (trafficking protein particle complex subunit 10)
- TNPO2 (transportin 2)
- MIB2 (MIB E3 ubiquitin protein ligase 2)
- BCO2 (beta-carotene oxygenase 2)
- ZNF808 (zinc finger protein 808)
- ZFPM1 (zinc finger protein, FOG family member 1)
- MON1A (MON1 vesicular trafficking associated A)
- MYT1L (myelin transcription factor 1 like)
- ICOSLG (inducible T cell costimulator ligand)
- TMCO4 (transmembrane and coiled-coil domains 4)
- HLA-F (major histocompatibility complex, class I, F)
- SIRT3 (sirtuin 3)
- HIF1A (hypoxia inducible factor 1 subunit alpha)
- AASDH (aminoadipate-semialdehyde dehydrogenase)
- FCSK (fucose kinase)
- SH3RF2 (SH3 domain containing ring finger 2)
- PTMA (prothymosin alpha)
- MARCHF6 (membrane associated ring-CH-type finger 6)
- MEGF9 (multiple EGF like domains 9)
- ALOXE3 (arachidonate epidermal lipoxygenase 3)
- BOD1 (biorientation of chromosomes in cell division 1)
- ENTR1 (endosome associated trafficking regulator 1)
- VAV1 (vav guanine nucleotide exchange factor 1)
- IFT56 (intraflagellar transport 56)
- BMERB1 (bMERB domain containing 1)
- LRRC49 (leucine rich repeat containing 49)
- RPP30 (ribonuclease P/MRP subunit p30)
- NR1D2 (nuclear receptor subfamily 1 group D member 2)
- SLC29A1 (solute carrier family 29 member 1 (Augustine blood group))
- PPP1R2B (PPP1R2 family member B)
- TGFB1I1 (transforming growth factor beta 1 induced transcript 1)
- KDM4B (lysine demethylase 4B)
- ABHD4 (abhydrolase domain containing 4, N-acyl phospholipase B)
- BLOC1S3 (biogenesis of lysosomal organelles complex 1 subunit 3)
- ZFP62 (ZFP62 zinc finger protein)
- MESD (mesoderm development LRP chaperone)
- SMIM26 (small integral membrane protein 26)
- ZNF7 (zinc finger protein 7)
- ZNF669 (zinc finger protein 669)
- NOL3 (nucleolar protein 3)
- TPP1 (tripeptidyl peptidase 1)
- PROS1 (protein S)
- STARD13 (StAR related lipid transfer domain containing 13)
- VPS28 (VPS28 subunit of ESCRT-I)
- AREL1 (apoptosis resistant E3 ubiquitin protein ligase 1)
- OTX1 (orthodenticle homeobox 1)
- MCRIP2 (MAPK regulated corepressor interacting protein 2)
- PRF1 (perforin 1)
- BHLHE40 (basic helix-loop-helix family member e40)
- ADGRV1 (adhesion G protein-coupled receptor V1)
- RWDD2A (RWD domain containing 2A)
- ZNF227 (zinc finger protein 227)
- IFT57 (intraflagellar transport 57)
- GDPGP1 (GDP-D-glucose phosphorylase 1)
- KDELR1 (KDEL endoplasmic reticulum protein retention receptor 1)
- CDX2 (caudal type homeobox 2)
- MCFD2 (multiple coagulation factor deficiency 2, ER cargo receptor complex subunit)
- CRADD (CARD and death domain containing adaptor protein)
- CLTA (clathrin light chain A)
- ZNF511 (zinc finger protein 511)
- ADSS1 (adenylosuccinate synthase 1)
- SPHK2 (sphingosine kinase 2)
- CYP4V2 (cytochrome P450 family 4 subfamily V member 2)
- NDRG1 (N-myc downstream regulated 1)
- TESC (tescalcin)
- TRMT2B (tRNA methyltransferase 2B)
- CKM (creatine kinase, M-type)
- ADPRH (ADP-ribosylarginine hydrolase)
- MYH13 (myosin heavy chain 13)
- NAAA (N-acylethanolamine acid amidase)
- RTL6 (retrotransposon Gag like 6)
- TACSTD2 (tumor associated calcium signal transducer 2)
- UQCR10 (ubiquinol-cytochrome c reductase, complex III subunit X)
- MAP3K6 (mitogen-activated protein kinase kinase kinase 6)
- STARD3 (StAR related lipid transfer domain containing 3)
- BORCS6 (BLOC-1 related complex subunit 6)
- ADGRG6 (adhesion G protein-coupled receptor G6)
- KMT2B (lysine methyltransferase 2B)
- TMEM94 (transmembrane protein 94)
- WWOX (WW domain containing oxidoreductase)
- SLC15A4 (solute carrier family 15 member 4)
- HMBOX1 (homeobox containing 1)
- KLHL23 (kelch like family member 23)
- PDCL3 (phosducin like 3)
